# CHI3L1

Organism: Homo sapiens
Source: Harmonizome dataset LINCS L1000 CMAP CRISPR Knockout Consensus Signatures
Set type: gene perturbation
Association: gene-gene associations by differential expression of gene A following perturbation of gene B
Measurement: gene expression by L1000 assay

chitinase 3-like 1 (cartilage glycoprotein-39). Chitinases catalyze the hydrolysis of chitin, which is an abundant glycopolymer found in insect exoskeletons and fungal cell walls. The glycoside hydrolase 18 family of chitinases includes eight human family members. This gene encodes a glycoprotein member of the glycosyl hydrolase 18 family. The protein lacks chitinase activity and is secreted by activated macrophages, chondrocytes, neutrophils and synovial cells. The protein is thought to play a role in the process of inflammation and tissue remodeling. [provided by RefSeq, Sep 2009] (NCBI Entrez Gene Database, 1116)

Increased expression (249):
HSPB1, CXCL8, SLPI, LCN2, S100A10, MT1X, CYBA, CDKN1A, CCN2, PI3, ASS1, IL7R, S100A7, GPRC5A, KLF6, S100P, MT1H, AKR1B10, EGR1, SERPINB1, PIR, RNASET2, LTB, TCTA, SERPINA3,
SPRR3, ANXA1, S100A11, UCP2, CXCL5, ATF3, MT2A, GPR137B, BMP4, LITAF, IKBKE, MT1HL1, ZMAT3, DEFB4A, DEFB1, ISG20, PTGES, KYNU, HSPH1, CYP4B1, CSGALNACT1, TAGLN2, SLC6A14, AP1S1, KRT13,
ABHD4, CTSZ, ANXA2P2, IFI27, FIS1, CRABP1, H2AZ2, MT1G, PMEPA1, ERAP2, TSPAN31, LGALS13, S100A2, C6orf62, MT1F, CHAC1, EDNRB, PLK1, AKAP8, DDIT3, POLDIP2, HSPB8, VAMP8, TSPAN1, TNFAIP3,
FOSB, CRYAB, BIK, LY6D, PAK1, HOMER2, SERPINA5, OPHN1, AKIRIN1, CARMIL1, CEMIP, FOS, CSRP1, DNAJB9, LAMC2, NMRK1, TCN1, KLF2, NPM1, LCK, SRC, AKAP9, ARHGEF6, CDH1, NELL2,
GPX2, PECR, MVP, CCNA1, GNPTAB, POLR1D, ISG15, SLC7A11, RELB, GPI, NQO1, ELF1, SFN, PHLDA3, TIGAR, ZC2HC1A, ERBB3, ARPC1B, MYO5A, CNPY3, LPAR6, ADH1B, HSPD1, DKK1, GSTZ1,
MT1E, MUC5AC, TNFRSF12A, SOX4, ALDH7A1, CTTN, TACSTD2, SMYD2, SPRR1A, IQGAP1, PSAP, GOLGA8A, AP1S2, SELENBP1, AIM2, ANAPC15, NUDT4, CFI, KRT6A, BAG2, FXR1, CD8A, P4HA2, IER3, PLP1,
CSRP2, TNIP1, STAT6, RARRES1, SERINC5, SLC17A9, STC1, BCAS1, ERP29, RCAN1, WIF1, TDG, TRIM29, REG1A, THSD7A, KRT81, NADSYN1, MRPS33, EIF5B, BPHL, DHRS3, NOTCH3, SEMA3B, AKAP12, OFD1,
ATP6V0E2, ABCG2, RRAS, SPRR1B, PIK3IP1, TFRC, GPM6B, NMB, YBX3, LINC00623, CFH, REEP5, S100A9, CCL20, CES1, STMN2, LRRFIP1, ITM2C, ALDH5A1, GPR183, EDN3, CYP1A1, SIRPG, SKAP2, GABRP,
KRT7, OLFM4, IFITM2, BHMT, P2RX5, PEBP1, HSPA6, BTG1, PPP3R1, USP9X, CLCA4, SERINC3, ZNF394, IL1R2, TXNDC9, RPL36AL, S100B, RHCG, BID, POU2AF1, PDZK1IP1, POLR2I, MMP12, MFSD1, C3orf52,
PLEKHB1, C4BPA, ARHGAP15, TUBB2A, TMEM87A, EMP2, CEACAM7, TAF10, RGS4, ROBO1, CEP15, PIK3C3, CAPNS1, ALPL, TNFSF10, HIGD2A, HCK, BAX, CAPN9, ABCA8, EYA2, TRIM22, KLK10, AOPEP

Decreased expression (249):
MAP7, DNAJA3, DLK1, HOPX, SSBP2, GJA1, ADO, SPRED2, GAS1, SPINK2, ACAT2, CCND2, CDC20, KANK2, REEP1, AZGP1, LRIG1, NOVA1, CHKB, NR2F1, MN1, SCGB1D2, CPE, DPYSL3, TMEM158,
SPRY1, HS2ST1, LOXL1, GNA11, PTK2, CILP, FABP4, FBLN2, WT1, CDC42EP3, MTCL1, SOX9, SPARCL1, STXBP2, SELENOP, IMPA2, PDGFC, ALDH1A2, GOLM1, SPTSSA, SERPINE2, RRAGA, ARHGAP29, PRKD3, SCUBE2,
PRUNE2, MEIS1, NRGN, ZWINT, COL15A1, KIF20A, SFRP1, FARP1, CA2, CDC7, IGFBP5, SOBP, HOXB2, HBB, PDGFRL, TYMS, TMSB15A, KANK1, DCHS1, TSPAN12, LMNB2, CXCL14, KCNE4, PDGFRA, RAD23B,
RPS4Y1, SHB, FGFR3, COLEC12, SH3BGRL, HELLS, ZEB1, EDNRA, SERPINI1, SCG5, SLC24A3, CPB1, GINS1, POLE2, LPAR1, PIP, FSTL1, PBX1, TLE4, MYH10, SLC16A6, HIC2, WASF1, TSPAN5, CELSR1,
CHST2, CHN2, LIMA1, MYO1D, PIP5K1B, GPC3, EFNB2, GSTM3, BCAT2, ZBTB38, SPARC, DNAJC12, HMGB3, PEG10, MAF, PSMD10, MMP1, CDKN2C, LRP2, BRCA1, MEX3D, RET, SLC16A1, MCM6, RXRA,
G0S2, FASN, TUBG1, TPSAB1, SLCO4A1, DNMT1, MCM2, ASPN, TOP2A, TRIO, SUB1, SCGB2A2, CBS, AFP, AHCYL1, ZNF395, GBP1, H1-0, BCHE, NSD2, POMZP3, GPSM2, DPT, FOXN3, FXYD6,
APOD, SMYD3, PSRC1, TCF4, ADARB1, DYNLT1, CD36, KIF18B, RHOBTB3, PRSS3, RBBP8, COL4A6, FAM13A, ADCY9, ROR2, PDLIM3, KLHL23, HMG20B, TFF3, LRRC17, ANGPTL2, FBXL7, PTP4A3, MYB, TEX30,
THY1, RPA1, KAZN, NPY, SERHL2, MTMR11, SLC7A8, PRG2, NOTCH2, SMARCA4, ZFP36L1, USP1, CCDC47, OAT, MGLL, ABCC4, COL4A5, CD164, TNS1, BMI1, SRPX, EXPH5, APLP2, NDUFB6, TGFB3,
RPS6KA5, ACADM, MYBL1, GARS1, SUCO, POGLUT2, COL3A1, AGT, EIF4G3, NPTX1, CYBRD1, GRIA2, NTRK2, IRS1, ABCB6, DGKZ, NXN, NID2, FJX1, MYCN, PMS1, KIF15, PRKAR2B, APOA1, MAGED1,
CEACAM6, CLGN, PER3, CXCL9, MSMO1, TRAPPC4, PPP1R3C, CBX1, ENPEP, TCEAL9, GPM6A, THOC6, TXNIP, FAM3C, ZFPM2, ECM1, ACO1, ANKRD10, PLPP3, PTPRD, NUSAP1, LRRC15, RBM38, NSMF

Link: https://ncbi.nlm.nih.gov/gene/1116
